# Phospho-Gonadotropin Grth Ddx25 Spermatid GSE145047 1

Organism: Mus musculus
Source: Enrichr library RNAseq Automatic GEO Signatures Mouse
Set type: genes differentially expressed between conditions of a GEO RNA-seq study

Up-regulated or higher (249):
2310034G01Rik, 4930408O17Rik, 4930519F09Rik, Abcb9, Abtb2, Ada, Adap1, Adgrb1, Alx3, Angptl2, Aoc1, Aplp1, Aqp5, Arhgap31, Arhgap42, Arhgef15, Arx, Asap3, Asprv1, Atp10b, Avil, Bmp6, Btbd35f11, Btbd35f12, Btbd35f14,
Btbd35f15, Btbd35f17, Btbd35f19, Btbd35f2, Btbd35f20, Btbd35f21, Btbd35f22, Btbd35f23, Btbd35f24, Btbd35f25, Btbd35f28, Btbd35f29, Btbd35f3, Btbd35f30, Btbd35f5, Btbd35f6, Btbd35f7, C1ra, Cavin1, Ccm2l, Ccnd2, Cd109, Cd209c, Cd74, Cdhr1,
Cdr2, Cemip2, Cfh, Chd7, Chrnb4, Clip2, Cnn3, Col1a1, Col1a2, Col3a1, Col4a1, Col6a1, Col6a2, Col9a3, Colq, Cpe, Csad, Csk, Csrp1, Cyp26b1, Ddr1, Decr2, Dennd4a, Disp3, Dixdc1,
Dok4, Dyrk4, Dysf, Ecsit, Edem1, Eif1ad6, Enpp3, Nbl1, Esrrb, Ext1, Fcgrt, Fer1l6, Foxp1, Frem2, Fstl1, Fzd4, Fzd9, Gadd45b, Gfpt2, Gm1043, Gm15229, Gm16387, GM43337, Gm4868, Gm5847,
Gm5925, Gm6902, Gm7556, Gm9, GMCL1L, Gpr39, Grb7, Gucy1a1, H2-D1, H2-Eb1, Htra1, Hvcn1, Igf1, Igfbp6, Igfbp7, Ildr2, Insyn2b, Iqgap2, Itga9, Itm2a, Jup, Kat6b-ps1, Kcnh4, Kcnh8, Lamb1,
Lamc3, Layn, Lins1, Tbx1, Lnx1, Ltbp1, Ltbp4, Mamdc4, Maoa, Map1a, Map2k6, Map3k9, Gck, Masp1, Mbnl2, Meox1, Mfsd2b, Mmut, Mpzl2, Muc16, Myo1e, Myof, N4bp2, Ndrg2, Nek8,
Npas1, Nr4a3, Nradd, Nrk, Nrros, Ntn1, Ntn4, Olfml3, Or2y7, Otud6a, Pak6, Pakap, Pcdhb1, Pcnx2, Pdgfra, Pdlim4, Phf8, Phka2, Pld4, Plekhg2, Plpp2, Plxnb1, Pramel53, Prkd2, Prkx,
Prox2, Prss53, Prune2, Psd4, Ptms, Rasa4, Rbp1, Rcn1, Recql4, Rin1, Rlim, Rnf138rt1, Rnf214, Robo3, Robo4, Ror1, RP24-388A6.3, Rspo1, Rtn4rl1, S100a10, Sall2, Sel1l3, Selp, Sema3b, Sergef,
Serping1, Shoc2, Sipa1l1, Slc1a5, Slc26a11, Slc6a8, Slc7a14, Sln, Smad4, Smim45, Sowahc, Sparcl1, Spdef, Stk32b, Stk40, Stox2, Sulf2, Taok3, Tapbpl, Tars3, Tbcd, Tgm2, Thra, Timp1, Timp4,
Tlcd2, Tm4sf4, Tmem109, Tmem95, Tnfrsf12a, Tnk1, Tns4, Tppp3, Trh, Trip6, Trpm6, Tspan15, Ube2c, Ube2v1, Unc80, Usp11, Vrtn, Xirp1, Yipf6, Zfp362, Zfp507, Zfp653, Zfp7, Zfp72

Down-regulated or lower (250):
1700001O22Rik, 1700008P02Rik, 1700009N14Rik, 1700012A03Rik, 1700016H13Rik, 1700020A23Rik, 1700029H14Rik, 1700109H08Rik, 1810065E05Rik, 2610318N02Rik, 2810408A11Rik, 4933411K16Rik, 5031439G07Rik, Abi3, Ace, Acot10, Acsbg2, Acsl1, Acte1, Actg2, Actl11, Adam20, Adam25, Adam39, AF366264,
Agpat2, Akap4, Aktip, Alg9, Ankef1, Ankrd45, Ankrd53, Aqp11, Arl4a, Arl9, Atad1, Atl3, Atosb, Atp1b3, Azin2, Bag1, BB014433, BC048502, Bcl2l14, Bco2, Bmi1, Bpifa3, Bri3bp, C4bp, Ca2,
Cabs1, Calml3, Camsap3, Cby2, Ccdc70, Ccdc91, Cd164l2, Cdrt4, Cdv3, Cep85l, Cfap96, Chl1, Chpt1, Cldn3, Clmn, Clpb, Clxn, Cmtm1, Col20a1, Csnk1g2, Dclk1, Dcun1d1, Ddx25, Dnajb8, Dnajb9,
Dscaml1, Dydc2, Dynll2, Eef1d, Eef1g, Eif4e, Eya4, Fam131b, Fam187b, Fam243, Fen1, Filip1, Flrt3, Flt4, Fscb, Fscn3, Fundc2b, Gabarapl1, Gapdhs, Garin1a, Gata3os, Glrx2, Gm10188, Gm11780, Gm12403,
Gm16867, Gm20604, Gm3402, Gm614, Gm7417, Gpat4, Gpi1, Grcc10, Grip1, Gsg1, Gstcd, Gzmn, H1f7, Herpud1, Herpud2, Hipk1, Hk1, Hspa1l, Ift57, Il31, Iqcf3, Isca1, Isg20l2, Itpr3, Kif2c,
Klhl10, Klhl28, Klk1b8, Klk2-ps, Knstrn, Lelp1, Lipe, Lmntd1, Lpin1, Lrrc28, Lrrc57, Lrrc74a, Lrrc8b, Lrtm3, Mex3d, Mfap3l, Mgat4d, Mical3, Mlkl, Mllt11, Mroh7, Naa60, Nat8f4, Nbr1, Nckap1l,
Ndst3, Nemp2, Neurl1a, Nfkbib, Nptxr, Nrxn1, Nsun4, Nt5c1b, Nudt16l2, Oaz3, Odf1, Or4n4b, Osbp2, Oser1, Osgin1, Oxct2a, Oxct2b, Paqr5, Pde1a, Pdzd8, Pdzk1, Pex11b, Phospho1, Pim1, Pkm,
Plekho2, Pmfbp1, Pnma2, Ppm1a, Ppm1l, Ppp2r2b, Prkar2a, Prkcq, Prm1, Prm2, Prm3, Prr30, Ptp4a3, Rangap1, Rcc1, Reep6, Rexo1, Rnf133, Rnf138, Rnf139, Rnf38, RP23-313J14.7, Rundc3a, Selenok, Sgms1,
Sgsm2, Slc25a37, Slc39a13, Slco1a7, Slco6b1, Smcp, Spata18, Spata3, Spata32, Spatc1, Spcs1, Spem1, Spem2, Spmip4, Spz1, St6galnac2, St6galnac3, Stard6, Syce2, Tbc1d20, Tcp11, Tent5c, Tex46, Tlcd4, Tmem225,
Tmem239, Tnp2, Tppp2, Trmt1, Trp53rkb, Tsks, Tssk3, Tssk6, Ttc24, Ttc7, Ube2j1, Ube2k, Ube2n, Ube2n-ps1, Uba52, Ubqlnl, Unc5a, Usp44, Vasp, Vps26a, Wasf2, Wdr64, Wnt3, Yod1, Zdhhc4

Study: GSE145047
